Set: NB-598
Species: Homo sapiens
Database: Harmonizome dataset DeepCoverMOA Drug Mechanisms of Action
Link: https://pubchem.ncbi.nlm.nih.gov/compound/6443223
Set type: drug perturbation
Association: gene-small molecule associations by differential expression of gene following small molecule perturbation
Measurement: protein expression by mass spectrometry

High expression (100):
- ZG16B (zymogen granule protein 16B)
- SBSN (suprabasin)
- PIP (prolactin induced protein)
- GREB1 (growth regulating estrogen receptor binding 1)
- DYRK2 (dual specificity tyrosine phosphorylation regulated kinase 2)
- CCDC150 (coiled-coil domain containing 150)
- S100A2 (S100 calcium binding protein A2)
- SQLE (squalene epoxidase)
- S100A14 (S100 calcium binding protein A14)
- HMGCR (3-hydroxy-3-methylglutaryl-CoA reductase)
- ABHD2 (abhydrolase domain containing 2, acylglycerol lipase)
- TRIM29 (tripartite motif containing 29)
- ODF2L (outer dense fiber of sperm tails 2 like)
- KMT2B (lysine methyltransferase 2B)
- POF1B (POF1B actin binding protein)
- TEN1 (TEN1 subunit of CST complex)
- FDFT1 (farnesyl-diphosphate farnesyltransferase 1)
- B2M (beta-2-microglobulin)
- BACH2 (BACH transcriptional regulator 2)
- PFKFB1 (6-phosphofructo-2-kinase/fructose-2,6-biphosphatase 1)
- SELENOI (selenoprotein I)
- HMGCS1 (3-hydroxy-3-methylglutaryl-CoA synthase 1)
- DNAH6 (dynein axonemal heavy chain 6)
- HERPUD1 (homocysteine inducible ER protein with ubiquitin like domain 1)
- TMBIM6 (transmembrane BAX inhibitor motif containing 6)
- MSMO1 (methylsterol monooxygenase 1)
- FXN (frataxin)
- PCSK9 (proprotein convertase subtilisin/kexin type 9)
- FGFBP1 (fibroblast growth factor binding protein 1)
- RNF145 (ring finger protein 145)
- SCD (stearoyl-CoA desaturase)
- DNAJB5 (DnaJ heat shock protein family (Hsp40) member B5)
- MYRF (myelin regulatory factor)
- TMEM64 (transmembrane protein 64)
- CYP51A1 (cytochrome P450 family 51 subfamily A member 1)
- APOB (apolipoprotein B)
- ABHD3 (abhydrolase domain containing 3, phospholipase)
- CPA4 (carboxypeptidase A4)
- PLIN2 (perilipin 2)
- KLK6 (kallikrein related peptidase 6)
- ZNF320 (zinc finger protein 320)
- RHBDF1 (rhomboid 5 homolog 1)
- MT-ATP6 (mitochondrially encoded ATP synthase 6)
- SC5D (sterol-C5-desaturase)
- MEGF6 (multiple EGF like domains 6)
- OSER1 (oxidative stress responsive serine rich 1)
- KLK7 (kallikrein related peptidase 7)
- NPHP3 (nephrocystin 3)
- IDI1 (isopentenyl-diphosphate delta isomerase 1)
- RAB11FIP4 (RAB11 family interacting protein 4)
- PTPDC1 (protein tyrosine phosphatase domain containing 1)
- AP1S2 (adaptor related protein complex 1 subunit sigma 2)
- CST6 (cystatin E/M)
- TINAGL1 (tubulointerstitial nephritis antigen like 1)
- SPIRE1 (spire type actin nucleation factor 1)
- TYMP (thymidine phosphorylase)
- LAMC2 (laminin subunit gamma 2)
- MVK (mevalonate kinase)
- IDH3G (isocitrate dehydrogenase (NAD(+)) 3 non-catalytic subunit gamma)
- COL1A1 (collagen type I alpha 1 chain)
- XDH (xanthine dehydrogenase)
- SMARCD3 (SWI/SNF related BAF chromatin remodeling complex subunit D3)
- SNRPD1 (small nuclear ribonucleoprotein D1 polypeptide)
- CBR1 (carbonyl reductase 1)
- COL7A1 (collagen type VII alpha 1 chain)
- NFYA (nuclear transcription factor Y subunit alpha)
- SLC7A6 (solute carrier family 7 member 6)
- SNX19 (sorting nexin 19)
- MACF1 (microtubule actin crosslinking factor 1)
- HSD17B7 (hydroxysteroid 17-beta dehydrogenase 7)
- NDUFA6 (NADH:ubiquinone oxidoreductase subunit A6)
- MICAL2 (microtubule associated monooxygenase, calponin and LIM domain containing 2)
- SREBF2 (sterol regulatory element binding transcription factor 2)
- SLC3A2 (solute carrier family 3 member 2)
- COL17A1 (collagen type XVII alpha 1 chain)
- LIMCH1 (LIM and calponin homology domains 1)
- CCDC110 (coiled-coil domain containing 110)
- DHCR7 (7-dehydrocholesterol reductase)
- SLC38A2 (solute carrier family 38 member 2)
- ZC3H6 (zinc finger CCCH-type containing 6)
- SYNE4 (spectrin repeat containing nuclear envelope family member 4)
- DHCR24 (24-dehydrocholesterol reductase)
- AMOTL1 (angiomotin like 1)
- BLOC1S2 (biogenesis of lysosomal organelles complex 1 subunit 2)
- SMURF2 (SMAD specific E3 ubiquitin protein ligase 2)
- PBX3 (PBX homeobox 3)
- FBRSL1 (fibrosin like 1)
- SAYSD1 (SAYSVFN motif domain containing 1)
- ANK2 (ankyrin 2)
- SYN2 (synapsin II)
- COPS7A (COP9 signalosome subunit 7A)
- NAF1 (nuclear assembly factor 1 ribonucleoprotein)
- CRADD (CARD and death domain containing adaptor protein)
- NAGK (N-acetylglucosamine kinase)
- ORMDL1 (ORMDL sphingolipid biosynthesis regulator 1)
- BAIAP3 (BAI1 associated protein 3)
- PROS1 (protein S)
- MCL1 (MCL1 apoptosis regulator, BCL2 family member)
- ELOC (elongin C)
- ADGRG1 (adhesion G protein-coupled receptor G1)

Low expression (100):
- SRD5A3 (steroid 5 alpha-reductase 3)
- CDKAL1 (CDKAL1 threonylcarbamoyladenosine tRNA methylthiotransferase)
- C19orf44 (chromosome 19 open reading frame 44)
- LMLN (leishmanolysin like peptidase)
- MCFD2 (multiple coagulation factor deficiency 2, ER cargo receptor complex subunit)
- FBXL15 (F-box and leucine rich repeat protein 15)
- ZBTB46 (zinc finger and BTB domain containing 46)
- ZNF33A (zinc finger protein 33A)
- ZSCAN29 (zinc finger and SCAN domain containing 29)
- BAIAP2 (BAR/IMD domain containing adaptor protein 2)
- BORCS5 (BLOC-1 related complex subunit 5)
- SLC25A21 (solute carrier family 25 member 21)
- ZNF169 (zinc finger protein 169)
- DISP1 (dispatched RND transporter family member 1)
- CGRRF1 (cell growth regulator with ring finger domain 1)
- BTBD7 (BTB domain containing 7)
- BORCS6 (BLOC-1 related complex subunit 6)
- ISL2 (ISL LIM homeobox 2)
- EHF (ETS homologous factor)
- EIF4EBP2 (eukaryotic translation initiation factor 4E binding protein 2)
- CCHCR1 (coiled-coil alpha-helical rod protein 1)
- POLR2I (RNA polymerase II subunit I)
- ZBTB8A (zinc finger and BTB domain containing 8A)
- TRIAP1 (TP53 regulated inhibitor of apoptosis 1)
- CPN1 (carboxypeptidase N subunit 1)
- WNT10B (Wnt family member 10B)
- PRDM2 (PR/SET domain 2)
- TSPAN5 (tetraspanin 5)
- PARD6A (par-6 family cell polarity regulator alpha)
- PRMT2IP (PRMT2 interacting protein)
- DOP1A (DOP1 leucine zipper like protein A)
- ZNF12 (zinc finger protein 12)
- METTL4 (methyltransferase 4, N6-adenosine)
- CEP104 (centrosomal protein 104)
- MRPL12 (mitochondrial ribosomal protein L12)
- DUS4L (dihydrouridine synthase 4 like)
- MFSD8 (major facilitator superfamily domain containing 8)
- PITX1 (paired like homeodomain 1)
- ITGB1 (integrin subunit beta 1)
- C9orf40 (chromosome 9 open reading frame 40)
- TSPAN14 (tetraspanin 14)
- TLE5 (TLE family member 5, transcriptional modulator)
- COMMD9 (COMM domain containing 9)
- ZNF319 (zinc finger protein 319)
- POLR2M (RNA polymerase II subunit M)
- TSTD1 (thiosulfate sulfurtransferase like domain containing 1)
- SOCS2 (suppressor of cytokine signaling 2)
- TOR4A (torsin family 4 member A)
- TBC1D16 (TBC1 domain family member 16)
- TIMM9 (translocase of inner mitochondrial membrane 9)
- POLR2J (RNA polymerase II subunit J)
- FANCL (FA complementation group L)
- NR4A1 (nuclear receptor subfamily 4 group A member 1)
- TSPAN31 (tetraspanin 31)
- C12orf60 (chromosome 12 open reading frame 60)
- LAMA3 (laminin subunit alpha 3)
- FAR2 (fatty acyl-CoA reductase 2)
- MSL3B (MSL complex subunit 3B)
- ECM1 (extracellular matrix protein 1)
- MYCBP (MYC binding protein)
- PRKD1 (protein kinase D1)
- MTF1 (metal regulatory transcription factor 1)
- POMP (proteasome maturation protein)
- PTPRB (protein tyrosine phosphatase receptor type B)
- PRKCG (protein kinase C gamma)
- ATP7B (ATPase copper transporting beta)
- TMEM63B (transmembrane protein 63B)
- CEP70 (centrosomal protein 70)
- ZNF799 (zinc finger protein 799)
- INPP5E (inositol polyphosphate-5-phosphatase E)
- ADCK1 (aarF domain containing kinase 1)
- RPGR (retinitis pigmentosa GTPase regulator)
- ABAT (4-aminobutyrate aminotransferase)
- TRAIP (TRAF interacting protein)
- KLHL17 (kelch like family member 17)
- AFG1L (AFG1 like ATPase)
- MFAP3L (microfibril associated protein 3 like)
- DEDD (death effector domain containing)
- LMO4 (LIM domain only 4)
- SLC43A2 (solute carrier family 43 member 2)
- BPTF (bromodomain PHD finger transcription factor)
- GTF2A1 (general transcription factor IIA subunit 1)
- RPE (ribulose-5-phosphate-3-epimerase)
- MED29 (mediator complex subunit 29)
- AKR1C3 (aldo-keto reductase family 1 member C3)
- BANF1 (barrier to autointegration nuclear assembly factor 1)
- NOL3 (nucleolar protein 3)
- MT1L (metallothionein 1L (pseudogene))
- RARA (retinoic acid receptor alpha)
- SBNO2 (strawberry notch homolog 2)
- TRIM68 (tripartite motif containing 68)
- TOR1AIP2 (torsin 1A interacting protein 2)
- TMEM131L (transmembrane 131 like)
- ZNF652 (zinc finger protein 652)
- RIBC2 (RIB43A domain with coiled-coils 2)
- BTG3 (BTG anti-proliferation factor 3)
- UBQLN1 (ubiquilin 1)
- ANKRD13B (ankyrin repeat domain 13B)
- COA4 (cytochrome c oxidase assembly factor 4 homolog)
- ANAPC16 (anaphase promoting complex subunit 16)
